Gene list: CPC006 HA1E 6H-16beta-bromoandrosterone-11.1
Species: Homo sapiens
Database: Enrichr library LINCS L1000 Chem Pert
Set type: genes differentially expressed after treatment with a drug or compound
Resource: https://clue.io/

Up-regulated or higher (23):
- MELK (maternal embryonic leucine zipper kinase)
- PTK2B (protein tyrosine kinase 2 beta)
- ALDH18A1 (aldehyde dehydrogenase 18 family member A1)
- BABAM2 (BRISC and BRCA1 A complex member 2)
- AKAP9 (A-kinase anchoring protein 9)
- IGHM (immunoglobulin heavy constant mu)
- TMEM258 (transmembrane protein 258)
- CTBP2 (C-terminal binding protein 2)
- ELAVL1 (ELAV like RNA binding protein 1)
- ERLIN1 (ER lipid raft associated 1)
- BET1 (Bet1 golgi vesicular membrane trafficking protein)
- HSPH1 (heat shock protein family H (Hsp110) member 1)
- AMT (aminomethyltransferase)
- SYNGR3 (synaptogyrin 3)
- POLD4 (DNA polymerase delta 4, accessory subunit)
- DICER1 (dicer 1, ribonuclease III)
- CENPC (centromere protein C)
- ALDOB (aldolase, fructose-bisphosphate B)
- CDHR1 (cadherin related family member 1)
- DLD (dihydrolipoamide dehydrogenase)
- AMZ2 (archaelysin family metallopeptidase 2)
- PSMA7 (proteasome 20S subunit alpha 7)
- TBC1D31 (TBC1 domain family member 31)

Down-regulated or lower (22):
- ABCE1 (ATP binding cassette subfamily E member 1)
- ADAMTS7 (ADAM metallopeptidase with thrombospondin type 1 motif 7)
- ARID5B (AT-rich interaction domain 5B)
- ASIC2 (acid sensing ion channel subunit 2)
- BAHCC1 (BAH domain and coiled-coil containing 1)
- BLOC1S1 (biogenesis of lysosomal organelles complex 1 subunit 1)
- CALM1 (calmodulin 1)
- CD3E (CD3 epsilon subunit of T-cell receptor complex)
- CDC14B (cell division cycle 14B)
- COCH (cochlin)
- COPS7B (COP9 signalosome subunit 7B)
- COPS8 (COP9 signalosome subunit 8)
- ENPP1 (ectonucleotide pyrophosphatase/phosphodiesterase 1)
- HBS1L (HBS1 like translational GTPase)
- HESX1 (HESX homeobox 1)
- HLA-DRA (major histocompatibility complex, class II, DR alpha)
- NR4A2 (nuclear receptor subfamily 4 group A member 2)
- NRP1 (neuropilin 1)
- PREPL (prolyl endopeptidase like)
- TCEA2 (transcription elongation factor A2)
- TMEM106C (transmembrane protein 106C)
- TMEM230 (transmembrane protein 230)
